Organism: Homo sapiens
Source: Harmonizome dataset Tahoe Therapeutics Tahoe 100M Perturbation Atlas
Set type: drug perturbation
Association: gene-drug perturbation associations by differential expression of gene following drug perturbation
Measurement: gene expression by RNA-seq

Increased expression (100):
- AKAP12 (A-kinase anchoring protein 12)
- IGFBP3 (insulin like growth factor binding protein 3)
- HSP90AA1 (heat shock protein 90 alpha family class A member 1)
- ANGPTL4 (angiopoietin like 4)
- SFTPA2 (surfactant protein A2)
- GBE1 (1,4-alpha-glucan branching enzyme 1)
- HSP90AB1 (heat shock protein 90 alpha family class B member 1)
- SERPINA3 (serpin family A member 3)
- FMN1 (formin 1)
- NRG3 (neuregulin 3)
- SOX10 (SRY-box transcription factor 10)
- FNDC3B (fibronectin type III domain containing 3B)
- SIPA1L1 (signal induced proliferation associated 1 like 1)
- PPFIBP1 (PPFIB scaffold protein 1)
- HDAC9 (histone deacetylase 9)
- LINGO2 (leucine rich repeat and Ig domain containing 2)
- BACE2 (beta-secretase 2)
- IFI44L (interferon induced protein 44 like)
- MDGA2 (MAM domain containing glycosylphosphatidylinositol anchor 2)
- DST (dystonin)
- FLNA (filamin A)
- ASPH (aspartate beta-hydroxylase)
- SPTBN1 (spectrin beta, non-erythrocytic 1)
- PITPNC1 (phosphatidylinositol transfer protein cytoplasmic 1)
- IFI16 (interferon gamma inducible protein 16)
- ZBTB20 (zinc finger and BTB domain containing 20)
- RNF213 (ring finger protein 213)
- SRRM2 (serine/arginine repetitive matrix 2)
- RRBP1 (ribosome binding protein 1)
- IGF1R (insulin like growth factor 1 receptor)
- CTSB (cathepsin B)
- FHIT (fragile histidine triad diadenosine triphosphatase)
- NFE2L1 (NFE2 like bZIP transcription factor 1)
- FMNL2 (formin like 2)
- GOLGB1 (golgin B1)
- LPP (LIM domain containing preferred translocation partner in lipoma)
- KDM4C (lysine demethylase 4C)
- STAT1 (signal transducer and activator of transcription 1)
- ABTB2 (ankyrin repeat and BTB domain containing 2)
- B2M (beta-2-microglobulin)
- AGAP1 (ArfGAP with GTPase domain, ankyrin repeat and PH domain 1)
- EIF2AK2 (eukaryotic translation initiation factor 2 alpha kinase 2)
- EHBP1 (EH domain binding protein 1)
- BNIP3L (BCL2 interacting protein 3 like)
- VEGFA (vascular endothelial growth factor A)
- RAD51B (RAD51 paralog B)
- CFAP20DC (CFAP20 domain containing)
- DIP2C (DIP2 acetate--CoA ligase C (putative))
- MAML3 (mastermind like transcriptional coactivator 3)
- PLSCR1 (phospholipid scramblase 1)
- PLEC (plectin)
- HDAC4 (histone deacetylase 4)
- RUNX1 (RUNX family transcription factor 1)
- AHNAK2 (AHNAK nucleoprotein 2)
- MELTF (melanotransferrin)
- OSBPL10 (oxysterol binding protein like 10)
- HIVEP2 (HIVEP zinc finger 2)
- TMTC2 (transmembrane O-mannosyltransferase targeting cadherins 2)
- GRID2 (glutamate ionotropic receptor delta type subunit 2)
- NLGN1 (neuroligin 1)
- PARP9 (poly(ADP-ribose) polymerase family member 9)
- FTH1 (ferritin heavy chain 1)
- SEPTIN9 (septin 9)
- SON (SON DNA and RNA binding protein)
- ARHGAP21 (Rho GTPase activating protein 21)
- SVIL (supervillin)
- TPI1 (triosephosphate isomerase 1)
- MSN (moesin)
- ZBTB38 (zinc finger and BTB domain containing 38)
- SYNE2 (spectrin repeat containing nuclear envelope protein 2)
- MACF1 (microtubule actin crosslinking factor 1)
- ZMIZ1 (zinc finger MIZ-type containing 1)
- ADAR (adenosine deaminase RNA specific)
- ATP1A4 (ATPase Na+/K+ transporting subunit alpha 4)
- SUMF1 (sulfatase modifying factor 1)
- ASCC3 (activating signal cointegrator 1 complex subunit 3)
- OPHN1 (oligophrenin 1)
- BRD2 (bromodomain containing 2)
- PFKFB4 (6-phosphofructo-2-kinase/fructose-2,6-biphosphatase 4)
- FBXL17 (F-box and leucine rich repeat protein 17)
- DDX5 (DEAD-box helicase 5)
- ARID1B (AT-rich interaction domain 1B)
- CDC42BPA (CDC42 binding protein kinase alpha)
- RPS3 (ribosomal protein S3)
- ENO2 (enolase 2)
- UBASH3B (ubiquitin associated and SH3 domain containing B)
- CNKSR3 (CNKSR family member 3)
- SKIL (SKI like proto-oncogene)
- IFI6 (interferon alpha inducible protein 6)
- MYH9 (myosin heavy chain 9)
- PRELID2 (PRELI domain containing 2)
- CRYBG3 (crystallin beta-gamma domain containing 3)
- MAGI2 (membrane associated guanylate kinase, WW and PDZ domain containing 2)
- FLNB (filamin B)
- ATXN1 (ataxin 1)
- BRIP1 (BRCA1 interacting DNA helicase 1)
- NRP2 (neuropilin 2)
- SETBP1 (SET binding protein 1)
- CADM1 (cell adhesion molecule 1)
- PARP14 (poly(ADP-ribose) polymerase family member 14)

Decreased expression (100):
GAPDH, HSPA5, VIM, PABPC1, FN1, HSP90B1, UBC, ACTG1, IMMP2L, FTL, ARL6IP1, CXCL8, TXNRD1, MAP1LC3B, SERPINE2, GARS1, ANKRD1, MT2A, SREBF2, RPLP1, POTEF, GOLGA4, ZFAND3, EIF1, LSAMP,
PDIA3, USP3, RAB7A, ANLN, RPL32, KPNB1, RPL34, LOC112694756, TUBB, NUCKS1, CAPZA1, RAB1A, RTN4, ZFAND6, VDAC1, SEC31A, ERO1A, LAMP2, RPS6, RPS24, RPS23, TSC22D2, CLINT1, RPLP0, ADAM17,
CHCHD2, RHOA, IL1RAPL1, SPAG9, PTMA, RPS5, EMP1, TAX1BP1, IARS1, TMEM263, OLA1, TMSB10, COPB2, WAC, ANKRD28, P4HB, RHEB, SLC25A36, WDR45B, RLF, CALU, RPL38, TFG, CALR, CTNNB1,
KHDRBS1, RPS21, RPL23, CCNI, S100A9, NPEPPS, SETD5, NF1, RPS27A, MARK3, IER3, SEC22B, BIRC6, VMP1, PUM2, RPL8, SRPK2, TFPI2, RPL36A, RBMX, EXT1, PMEL, NKTR, EIF4A1, SMYD3

Gene list: Fluvoxamine (maleate)_SK-MEL-2
Fluvoxamine (maleate) perturbation in SK-MEL-2 cell line (Tahoe Therapeutics)
